# CPC006 CL34 6H-dorsomorphin dihydrochloride-10.0

Organism: Homo sapiens
Source: Enrichr library LINCS L1000 Chem Pert
Set type: genes differentially expressed after treatment with a drug or compound
Resource: https://clue.io/

Up-regulated or higher (58):
ARHGAP33 KAT7 ATP8B2 MFNG CNPPD1 APOC4 PNLIPRP2 CLCNKB AMDHD2 ENTPD4 PRPF18 CARD8 NOP14-AS1 OGFOD2 PMPCA CCND2 CD84 NPBWR2 NR2F6 RAD50 ITGB3 ARHGAP35 FAM234B SLC25A13 IGFBP2
ZWILCH EPS8 BBIP1 CYP1A2 DCT CD44 CARMIL1 PHC1 IFNGR1 ADO CNOT1 ADAMTS8 CPNE6 PTMA RARB TBC1D1 DDAH1 ASGR2 APEH DYRK2 BABAM2 KHDRBS3 HBB ST3GAL6 KNL1
PRY PMP22 ARHGAP32 CLEC10A CCL17 IFI44L ABI2 ITM2B

Down-regulated or lower (97):
- A1CF (APOBEC1 complementation factor)
- ADAM22 (ADAM metallopeptidase domain 22)
- ADAM23 (ADAM metallopeptidase domain 23)
- ADM (adrenomedullin)
- ADM2 (adrenomedullin 2)
- AKR1C1 (aldo-keto reductase family 1 member C1)
- ANPEP (alanyl aminopeptidase, membrane)
- AP3S2 (adaptor related protein complex 3 subunit sigma 2)
- AQP1 (aquaporin 1 (Colton blood group))
- ARMH3 (armadillo like helical domain containing 3)
- ARPC2 (actin related protein 2/3 complex subunit 2)
- ASB1 (ankyrin repeat and SOCS box containing 1)
- ASGR1 (asialoglycoprotein receptor 1)
- ASIC2 (acid sensing ion channel subunit 2)
- ATG9A (autophagy related 9A)
- ATP2B3 (ATPase plasma membrane Ca2+ transporting 3)
- BABAM2 (BRISC and BRCA1 A complex member 2)
- BHLHE40 (basic helix-loop-helix family member e40)
- BSPRY (B-box and SPRY domain containing)
- CACNA1I (calcium voltage-gated channel subunit alpha1 I)
- CBX8 (chromobox 8)
- CCDC33 (coiled-coil domain containing 33)
- CCDC40 (coiled-coil domain 40 molecular ruler complex subunit)
- CCL5 (C-C motif chemokine ligand 5)
- CCT8 (chaperonin containing TCP1 subunit 8)
- CENPC (centromere protein C)
- CEP83 (centrosomal protein 83)
- CHIC2 (cysteine rich hydrophobic domain 2)
- CMKLR1 (chemerin chemokine-like receptor 1)
- COL4A6 (collagen type IV alpha 6 chain)
- COPS7B (COP9 signalosome subunit 7B)
- CREB3L1 (cAMP responsive element binding protein 3 like 1)
- CTSD (cathepsin D)
- CYP17A1 (cytochrome P450 family 17 subfamily A member 1)
- CYP27B1 (cytochrome P450 family 27 subfamily B member 1)
- DCP1A (decapping mRNA 1A)
- DCPS (decapping enzyme, scavenger)
- DLK1 (delta like non-canonical Notch ligand 1)
- DNAJB4 (DnaJ heat shock protein family (Hsp40) member B4)
- EML3 (EMAP like 3)
- FASTKD2 (FASTK mitochondrial RNA regulator 2)
- FAT1 (FAT atypical cadherin 1)
- FBXO9 (F-box protein 9)
- FKBP4 (FKBP prolyl isomerase 4)
- FMO2 (flavin containing dimethylaniline monoxygenase 2)
- FOXG1 (forkhead box G1)
- FZR1 (fizzy and cell division cycle 20 related 1)
- GDF10 (growth differentiation factor 10)
- GFI1B (growth factor independent 1B transcriptional repressor)
- GFPT1 (glutamine--fructose-6-phosphate transaminase 1)
- GGTLC2 (gamma-glutamyltransferase light chain 2)
- GOSR1 (golgi SNAP receptor complex member 1)
- GP2 (glycoprotein 2)
- H2BC8 (H2B clustered histone 8)
- HFE (homeostatic iron regulator)
- HLTF (helicase like transcription factor)
- HOXA10 (homeobox A10)
- HOXD10 (homeobox D10)
- HS3ST1 (heparan sulfate-glucosamine 3-sulfotransferase 1)
- ICAM3 (intercellular adhesion molecule 3)
- IPO9 (importin 9)
- IQGAP1 (IQ motif containing GTPase activating protein 1)
- JADE2 (jade family PHD finger 2)
- JMJD6 (jumonji domain containing 6, arginine demethylase and lysine hydroxylase)
- KLF9 (KLF transcription factor 9)
- LIPA (lipase A, lysosomal acid type)
- LPGAT1 (lysophosphatidylglycerol acyltransferase 1)
- MNAT1 (MNAT1 component of CDK activating kinase)
- MRPS2 (mitochondrial ribosomal protein S2)
- NREP (neuronal regeneration related protein)
- NTRK2 (neurotrophic receptor tyrosine kinase 2)
- NUBP2 (NUBP iron-sulfur cluster assembly factor 2, cytosolic)
- OXA1L (OXA1L mitochondrial inner membrane insertase)
- PAK6 (p21 (RAC1) activated kinase 6)
- PIN1 (peptidylprolyl cis/trans isomerase, NIMA-interacting 1)
- PPIL2 (peptidylprolyl isomerase like 2)
- PSMD10 (proteasome 26S subunit, non-ATPase 10)
- RBM15B (RNA binding motif protein 15B)
- RFX5 (regulatory factor X5)
- SATB1 (SATB homeobox 1)
- SCP2 (sterol carrier protein 2)
- SESN1 (sestrin 1)
- SGCB (sarcoglycan beta)
- SMNDC1 (survival motor neuron domain containing 1)
- SOX11 (SRY-box transcription factor 11)
- STAT5B (signal transducer and activator of transcription 5B)
- TBC1D31 (TBC1 domain family member 31)
- TSPAN3 (tetraspanin 3)
- UFM1 (ubiquitin fold modifier 1)
- VAV3 (vav guanine nucleotide exchange factor 3)
- YIPF1 (Yip1 domain family member 1)
- ZNF586 (zinc finger protein 586)
- ZNF768 (zinc finger protein 768)
- ZSCAN12 (zinc finger and SCAN domain containing 12)
- ZSCAN16 (zinc finger and SCAN domain containing 16)
- ZYX (zyxin)
- ZZEF1 (zinc finger ZZ-type and EF-hand domain containing 1)
